Organism: Homo sapiens
Source: Harmonizome dataset LINCS L1000 CMAP Chemical Perturbation Consensus Signatures
Set type: small molecule perturbation
Association: gene-small molecule associations by differential expression of gene following small molecule perturbation
Measurement: gene expression by L1000 assay

Increased expression (197):
PCNX4, STAG2, PDE10A, SOCS6, ZWINT, SENP7, SEC22A, WWOX, ECT2, ULK2, HMGN4, KLF3-AS1, RAB28, CDK17, CTBS, ERI2, SOCS5, TRAPPC3, KLHL20, METRN, DUT, MED21, CTSK, UNC50, TBC1D12,
SOS2, NUP54, COX7C, RFC4, FAM204A, TWF1, KMT5B, BLTP3B, ZNF135, CDKN2AIP, BMP5, HIF1A, GNG10, S100A6, RCOR3, TMEM100, ZMYM1, TTC28, ODR4, TBC1D19, STK26, LPIN2, AP5M1, ZNF84, EIF1AX,
PRPS2, TVP23B, KATNBL1, ANAPC10, LGSN, MAP4K3, ATF1, NFS1, ACAN, DEK, PLA2R1, DIAPH3, TMA16, POLI, NMBR, ELF2, SMC5, PHLDA1, GALNT1, SLC25A17, KERA, IBTK, PAIP1, POLD3, NEMF,
H2AZ1, CCN4, ZNF236, PTP4A2, AGO4, STAMBP, ZNF248, RAB40A, DHX15, SLC25A36, MCM9, ZMYND11, TRMT11, CD46, MSANTD2, METTL4, ACTR3B, TEX30, JMJD1C, RAB7A, TRMT13, CDYL, BRIX1, SNAPC1, HAS2,
PICALM, BIRC2, ZNF768, CDC73, SLTM, PDE4D, TXNRD3, IRF2, DUSP4, STXBP3, AGA, PTPRD, MCF2, DUSP6, TMEM186, MAPKAPK5, HTR2C, FNTA, MAGI2, TAS2R10, YES1, VEZF1, TEAD1, SOX30, THAP12,
SCN3A, KRAS, PTPN12, ST8SIA1, LRP2BP, QTRT2, NAB1, CHMP3, TRMT61B, CCT6B, NIPSNAP2, LRP5L, MANEA, FBXL4, PYROXD1, GTF2H5, NCKAP1, CCDC82, ARGLU1, FAM149B1, BLZF1, ZZZ3, RASA2, EOGT, ELK4,
TRAPPC11, KAT2B, PKN2, SSX1, EIF4E, TUSC3, THUMPD1, ARHGAP5, IRS1, IGFBP1, TAS2R14, ARFIP1, ZBED5, DNAJC24, CSN2, RNF170, TLE2, COL8A2, MOCOS, CT62, RINT1, TM4SF1, NUP153, SLC38A6, UPK3A,
RRP15, TRIT1, KLRC3, STEEP1, UBE3A, VEGFC, TRDMT1, RACGAP1, ZIC1, PPM1A, ITM2B, SUPT7L, TMEM134, RP2, STX6, C1D, TMX1, COX11, POLR2G, CENPC, LPAR6, RPS6KC1

Decreased expression (291):
MYBL2, ENTPD6, DNM1, GFUS, CACNB1, CACNB3, KCNS1, DENND1C, PSMC4, SMG5, ATP13A2, GNAI2, SLC29A3, SLC35C1, PKMYT1, HSPB1, PPP6R1, GTF2F1, RHOG, ZNF384, ADRM1, ATP2B3, NT5DC2, ZC3H3, VAPB,
MYH7B, EEF1A2, SUPT6H, PIP4K2B, PYGB, GNAO1, PER1, CDKN1A, AATF, DDX49, P4HB, ACOT7, COPE, FANCA, MLEC, GPC1, SLURP1, LIG1, ARHGDIA, SV2A, WDR62, GRIK5, GSTM1, PYY, KDELR1,
MBOAT7, SLC17A4, HUWE1, CNOT3, SYT2, ETHE1, AAAS, CAMK2A, COPG1, PADI1, AP2S1, HR, CDT1, PAFAH1B3, DCTN1, ASAP3, MYBPC3, RFX2, PEX2, POLD1, CARS1, SIRT6, SPTAN1, POR, TCOF1,
FUT6, CDC37, POLR2E, TERT, CSK, RUVBL2, NUDC, SYN1, SPPL2B, PRB1, MAPKAPK3, GYS1, PDE6G, EIF3K, ZNF335, GSTM2, SEL1L3, ACTMAP, CDK2AP2, SNRPA, LILRA4, CDX1, HYOU1, TTC39A, FANCC,
PPP2R1A, DBNDD1, ARMC6, PPDPF, CAPN5, KMT2B, FSD1, MAL, TGFB1, SH2D2A, SMU1, LAMTOR2, BAZ1B, EFNA3, TGM3, SAMD4B, TLN1, CLPTM1, SCNM1, CD37, FKBP4, TUBGCP2, CCT8, TUBB3, NIPAL2,
EIF5A, ARMC7, RNF31, MGAT1, PLPPR2, RRAD, GPI, GPX4, IL22RA1, CLIP3, PML, TYRO3, RAB3B, PLA2G3, L1CAM, PREP, BLMH, ECE1, RPL14, BAZ2A, PRPF6, OXA1L, PLD2, AP1B1, CYP4F12,
TGM5, PSMD8, CALM3, CASR, WDR55, PTCRA, BICRA, HSF1, SH3GL1, TRPM6, CCT3, SRM, OGFR, ETFB, SLC4A3, AVPR1B, AEBP1, CLTB, ARHGEF1, CYTH2, SUPT5H, CREB3, NUP188, CRNN, DNM2,
DMAC2, NHERF1, UBE2O, ERN2, CS, VCP, TOP6BL, LMAN2, KLK15, LILRB3, EPHB6, PPM1G, PPIB, FBXO41, MAN2B1, WAS, HARS1, AGPAT2, RNF2, ACVR1B, TOMM40, MKI67, SLC38A12, SYNGR2, PLA2G4C,
HIF3A, PYY2, ZNF324B, NKAIN1, NTSR1, BCL11A, CNN2, MAPT, LIMK1, NUCB1, ILRUN, TYK2, SCAMP2, FSHB, MVP, DDX41, SGK2, MAP1A, EDF1, VIPR1, NEBL, NRBP1, ATP2B2, FUT3, CDK5RAP2,
CDKL2, FASN, RECQL5, BTNL8, RPS6KA4, GET1, CALR, CEP131, ZFTRAF1, TNIP1, CD27, SH3BP2, SNAI1, PPP5C, SMARCC1, MOSPD3, FDXR, PRB4, MAP4, PLEKHG6, CLN6, ARHGEF16, TRIM28, GNB2, KMT2A,
HOXA3, GPS1, SLC1A5, RAB4B, TCL1A, HSPH1, IRF8, NCR2, CAMK2G, RPA2, KIF1C, LMF2, PEX16, NEFM, HRAS, DTX4, FSTL3, TCP1, AMBRA1, EVPL, ADAM19, FADS3, GSTP1, DLEC1, COASY,
HNF1A, PCNT, SNCB, DNAJA4, PSMD4, THEMIS2, B4GAT1, ELK1, AHCY, ZNF408, BCAS4, EFNA4, GMIP, XRCC3, CAPNS1, REEP2

Gene list: BRD-K80733946
